Organism: Homo sapiens
Source: Harmonizome dataset LINCS L1000 CMAP Chemical Perturbation Consensus Signatures
Set type: small molecule perturbation
Association: gene-small molecule associations by differential expression of gene following small molecule perturbation
Measurement: gene expression by L1000 assay

Increased expression (289):
NFKBIE, TRIB1, EGR1, LIF, CRYGA, CRYGC, MCL1, PPRC1, NPPA, SRF, RELB, KLF10, SPHK1, GADD45A, IL10, JUNB, CCNA2, DUSP7, IER3, BCL3, CDH8, POLR1C, EGR3, ZNF696, KCNK13,
TNFRSF12A, PRAMEF12, HSD3B1, ABL2, URB2, ERICH1, EGR2, MAML3, BAG5, SYNCRIP, CPA4, EHD1, WWTR1, IER2, ETS1, RAP2B, ANKRD53, PDGFA, TGFB2, BYSL, FOXD3, F2RL1, NEDD9, ADAM29, MYC,
OR11A1, ZNF780B, SGK1, KIAA1549L, ZYX, NFKB1, TNFAIP2, ARF6, AGO2, DUSP6, CCL2, CRIP2, NOP16, HBEGF, PANX1, SOCS3, PRMT2IP, WNT7A, IL11, NOP56, PHLDA2, TEX12, NFKB2, ISG20L2, ARAP3,
DPH2, CHSY1, DHX15, OTUD4, TWNK, GUCY1A2, GRPEL1, DUSP5, HIVEP1, POLR1F, PTRH2, MAP7D1, LZTS1, SPRY4, MAPKBP1, RBM38, PTPN21, TRAPPC14, GNL3, IFNA2, GCM1, WDR4, CDK17, CACNA1E, CSPG4,
BMAL1, HCN4, TPRA1, RS1, LMNA, SIK1, EDN1, TEAD3, PMEPA1, TMEM158, HNRNPAB, CA6, IL32, PTPRE, ANXA3, DEGS1, RRP15, SPATA2L, AANAT, HOXC13, ATG3, NAMPT, GEMIN4, TACSTD2, SLC24A2,
EHD4, CD93, GAS8-AS1, CEP170B, CYRIB, PELI1, GOLPH3, OR7A10, SLC25A32, PLEKHG3, UFM1, LAMB4, PTPN14, SLC25A44, NUP153, SLC20A1, PIM1, RAPGEF3, SKIL, SLC25A37, ADGRB3, TNFRSF4, KCNQ3, FDPS, PRPF3,
SH2B3, RXFP3, AGRN, MICAL2, ANKRD36BP2, IL13RA2, CHRNA10, KDM6B, ARID5B, RASAL2, TM4SF1, GCM2, DKK4, LGALS14, PLK3, RBM25, SFPQ, CTPS1, SS18L1, PDZD2, HSPA12A, SNCA, PKD2L2, MOS, CLCF1,
TMOD2, FGF18, NOLC1, CDH5, GJA3, NCF2, MSLN, CAMSAP2, HCK, GHSR, CBLL1, LSG1, GTPBP4, SUSD6, CHRNE, PXDC1, TICAM1, TRMT44, EFCC1, PLAUR, NOP14, TRHR, LBX1, AFAP1, SACS,
TNP2, DSTYK, CLCA3P, FJX1, CAVIN1, RRS1, EPB42, ERVMER34-1, NR4A3, VWA7, R3HDM4, ACOXL, FOSL1, NR4A1, HES1, SBNO2, DKC1, ZBED4, TSPAN14, FAM135A, MAPKAPK2, CYP1A1, NPAS2, HTR1A, RAB35,
ARL4C, TOB2, TNPO1, INKA2, MAPK8IP1, VGLL4, WDR82, YTHDF1, PDCD1, DCBLD2, PAK1IP1, RPIA, LRRC3, GUCA1B, PRRC2C, NECTIN1, LINC01587, SERPINE1, CDK2, WDR3, INHBA, QPCTL, ZNF365, WWC1, MAFF,
CFP, HNRNPA2B1, GFM1, HPS6, SOX10, SH3BP5, TOP1, PLK2, CDC42EP1, TMSB10, PITX3, ZNF410, PPFIBP1, MGAT5, IL9, TSLIG3A, CCNE1, TUFT1, QTRT2, UBIAD1, AMD1, SOHLH2, BHLHE40, SUPV3L1, RAMP2,
PRLH, CXCL8, NPPC, GRID2, CCNA1, HGFAC, C1orf216, SLC7A9, COL4A2, GSPT1, TAF6L, PLEK2, BRD7P3, EHBP1L1

Decreased expression (245):
AMOT, PCK2, OR2W1, LETMD1, FOXE3, BBS4, ERLIN2, MYOC, RPL41, PEF1, EIPR1, AKAP9, NBAS, METTL22, POLR2C, SRBD1, ASCC1, GLT8D1, LANCL1, NR1H3, PCBD1, POLQ, PEX1, ATP1B4, GATB,
MAPK9, LRRC23, ZCWPW1, TMEM47, DGLUCY, STK39, PLCD1, RNF13, DZIP3, AARS1, CERS6, TRMT2B, MSRB2, OSBPL1A, CCR5, WDR70, P4HA2, KYAT1, GALNT12, DCTN3, FBXO4, ZNF154, ADRA1D, CRYZL1, RABL3,
EIF4EBP1, TBC1D5, P4HA1, DDHD2, TFDP3, SNRNP25, NUDT1, CCDC30, MEFV, BEX1, MAGED2, ASH2L, ERCC5, SLC25A20, VPS52, KNTC1, HMGCL, COA3, AGMAT, ITGB3BP, GTF3C3, PCYOX1, DHTKD1, PSRC1, SVEP1,
ALPK3, SPAG5, PDIA4, ATP2C1, CLPS, TMEM242, MRPL40, STYXL1, ELP4, DNAJC10, CPSF4, DPH5, SAXO6, TYW1, ZNF253, FBXO42, GMPR2, GDNF, NUPR1, MAP2K5, PHGDH, SLC2A10, QPRT, KLHL27, DDB2,
STAMBPL1, LINC00339, APTX, PRPSAP2, MFF, NDN, MRPL49, PRKAB1, UBE4B, NHEJ1, FANCG, TMT1A, HTR5A, RPL7A, SCUBE3, ANKMY2, GRK3, ERO1A, ACVR2B, HFE, ZDHHC4, S100PBP, NIPSNAP1, COQ9, PLPBP,
CRTAC1, DDOST, SPACA9, CBR4, CAND2, PAMR1, MRPS33, TRIP4, TOM1L1, GPR162, CCHCR1, USP16, VPS35L, LMBRD1, TOX3, PRPS1, RALGPS2, IMPACT, ZNF695, SIDT1, HPF1, CCDC15, FAABTP, OLFM1, ANKRD13C-DT,
PIGP, IFT46, CEP152, ADH1C, ZC4H2, HAUS5, QRSL1, LRBA, RECK, CDC16, BCAS1, ATP2B4, RPS11, SURF1, NDUFC1, BNIP3, ARL3, CNNM2, LHPP, MARS1, SEC14L4, CHIA, MAP2K6, DYNC2LI1, CXXC4,
DNAJC16, SPHK2, ERCC1, ADA, GNPAT, RAD50, SLC35B1, ATRAID, EXTL2, YIPF1, NIF3L1, APOBEC3G, TBCE, SCFD1, PHYH, POP5, CXCR1, DYRK4, TMPRSS11D, SPAG7, DERA, IFT27, TRAPPC12, GRAP2, CNTRL,
PARL, CLCN3, LSM4, DHRS7B, ORC3, IL3RA, WSB1, KCNJ14, SELENOW, CCR2, NIT1, AUH, CPED1, ZFP36L2, CUL4B, TRMT1L, KCNH2, CDKAL1, NNT, GSDMB, LRRC36, SIRT5, KIF4A, SOD1, KLRG1,
ABCB7, PDK2, LMAN2, HSD17B4, SMARCAL1, TRPV2, PTPRN2, SNX2, FIG4, BLTP1, CENPM, UPF3A, MBD5, GLG1, ALG12, TRAPPC11, GSS, SYT17, BTN2A2, USO1

Set: BRD-K09598619
